Organism: Homo sapiens
Source: Harmonizome dataset CMAP Signatures of Differentially Expressed Genes for Small Molecules
Set type: small molecule perturbation
Association: gene-small molecule associations by differential expression of gene following small molecule perturbation
Measurement: gene expression by microarray

Increased expression (100):
A4GNT, ABI2, ACRV1, APLP1, APOC4, BARX2, BTF3P11, C1orf54, CACNA1H, CACNB1, CACNG1, CASP10, CFAP69, CLCN4, CNKSR2, COL1A2, CRTC1, DGCR5, DPF3, DRD2, DUSP6, EFNB3, EMC3, ETV6, F9,
FBXW4P1, FFAR3, FUT6, FZR1, GATM, GM2A, GRB10, H4C6, HIPK3, HS3ST2, IFNA2, IL10RA, IL17RC, ING4, JAG1, MAOA, MBD2, MBD3, MCAM, MOG, MPL, MUC4, N4BP2L1, NAP1L3, NR4A2,
OPRK1, OSBPL10, PAIP2B, PCDHGA8, PEG10, PID1, PLCB3, PLCD1, PPFIBP2, PPP2R1B, PRAMEF11, PSG11, PTP4A3, PTPN11, PYHIN1, RABEP2, RASAL2, RETN, RGS20, RIMS1, RIMS3, RNASE4, RNASE6, RPL23AP32, RPL35A,
RPS6KA2, RUNX1, SCAPER, SH3BP1, SKAP1, SLC16A3, SLC4A4, SMAD6, SPINK2, SPINK5, SPRR2B, SRP72, SSX3, STARD3, SULT4A1, TBC1D22A, TFAP2B, THRB, TRPA1, VAMP1, VPS50, VWA1, ZEB1, ZNF155, ZNF592

Decreased expression (99):
- NME5 (NME/NM23 family member 5)
- CDK3 (cyclin dependent kinase 3)
- GMPR (guanosine monophosphate reductase)
- SCN1B (sodium voltage-gated channel beta subunit 1)
- CLN6 (CLN6 transmembrane ER protein)
- CINP (cyclin dependent kinase 2 interacting protein)
- NPM3 (nucleophosmin/nucleoplasmin 3)
- ZFP37 (ZFP37 zinc finger protein)
- LRP3 (LDL receptor related protein 3)
- ANXA2P3 (annexin A2 pseudogene 3)
- INPP5J (inositol polyphosphate-5-phosphatase J)
- TUBA3C (tubulin alpha 3c)
- ZC3H3 (zinc finger CCCH-type containing 3)
- TMEM121 (transmembrane protein 121)
- SSBP3 (single stranded DNA binding protein 3)
- PRR4 (proline rich 4)
- RNF122 (ring finger protein 122)
- S100A9 (S100 calcium binding protein A9)
- ODAD2 (outer dynein arm docking complex subunit 2)
- MYO1F (myosin IF)
- RLN1 (relaxin 1)
- RASAL1 (RAS protein activator like 1)
- ZNF282 (zinc finger protein 282)
- DENND4A (DENN domain containing 4A)
- AHDC1 (AT-hook DNA binding motif containing 1)
- TCTN2 (tectonic family member 2)
- GPR143 (G protein-coupled receptor 143)
- MAB21L4 (mab-21 like 4)
- BST2 (bone marrow stromal cell antigen 2)
- PER3 (period circadian regulator 3)
- PRKCE (protein kinase C epsilon)
- PROS1 (protein S)
- BCL11B (BCL11 transcription factor B)
- FKBP1B (FKBP prolyl isomerase 1B)
- ACBD4 (acyl-CoA binding domain containing 4)
- SLC35C1 (solute carrier family 35 member C1)
- ZNF205 (zinc finger protein 205)
- SREK1IP1 (SREK1 interacting protein 1)
- H2AC14 (H2A clustered histone 14)
- SPON2 (spondin 2)
- AKR1B1 (aldo-keto reductase family 1 member B)
- PRRG4 (proline rich and Gla domain 4)
- CTAGE9 (CTAGE family member 9)
- POMT2 (protein O-mannosyltransferase 2)
- BFSP1 (beaded filament structural protein 1)
- OSMR (oncostatin M receptor)
- MACROH2A2 (macroH2A.2 histone)
- SDC3 (syndecan 3)
- SAYSD1 (SAYSVFN motif domain containing 1)
- CD82 (CD82 molecule)
- FADS2 (fatty acid desaturase 2)
- RGS17 (regulator of G protein signaling 17)
- IFI6 (interferon alpha inducible protein 6)
- CIDEC (cell death inducing DFFA like effector c)
- IRF6 (interferon regulatory factor 6)
- LIN7A (lin-7 cell polarity scaffold A)
- SARS2 (seryl-tRNA synthetase 2, mitochondrial)
- NOL10 (nucleolar protein 10)
- VASH2 (vasohibin 2)
- KLF3 (KLF transcription factor 3)
- KPNA5 (karyopherin subunit alpha 5)
- PSG4 (pregnancy specific beta-1-glycoprotein 4)
- LINC00597 (long independently transcribed non-coding RNA 597)
- TNFRSF14 (TNF receptor superfamily member 14)
- PIK3R2 (phosphoinositide-3-kinase regulatory subunit 2)
- MAP3K1 (mitogen-activated protein kinase kinase kinase 1)
- A2M (alpha-2-macroglobulin)
- TMPRSS3 (transmembrane serine protease 3)
- ZNF248 (zinc finger protein 248)
- ZNF446 (zinc finger protein 446)
- MC1R (melanocortin 1 receptor)
- TUT1 (terminal uridylyl transferase 1, U6 snRNA-specific)
- DMTN (dematin actin binding protein)
- CST6 (cystatin E/M)
- TMEM120B (transmembrane protein 120B)
- FER (FER tyrosine kinase)
- FLJ22184
- MRPL41 (mitochondrial ribosomal protein L41)
- PODNL1 (podocan like 1)
- ATP10D (ATPase phospholipid transporting 10D (putative))
- STK16 (serine/threonine kinase 16)
- ZBTB48 (zinc finger and BTB domain containing 48)
- TAGLN (transgelin)
- CLGN (calmegin)
- IGFBP6 (insulin like growth factor binding protein 6)
- TWSG1 (twisted gastrulation BMP signaling modulator 1)
- CORT (cortistatin)
- H1-3 (H1.3 linker histone, cluster member)
- TUBG2 (tubulin gamma 2)
- RSPH14 (radial spoke head 14 homolog)
- TOP6BL (TOP6B like initiator of meiotic double strand breaks)
- H2BC11 (H2B clustered histone 11)
- HOXC5 (homeobox C5)
- INKA2 (inka box actin regulator 2)
- IDI2-AS1 (IDI2 antisense RNA 1)
- MICAL3 (microtubule associated monooxygenase, calponin and LIM domain containing 3)
- PMCHL1 (pro-melanin concentrating hormone like 1 (pseudogene))
- ARHGAP10 (Rho GTPase activating protein 10)
- STEAP1 (STEAP family member 1)

Set: procarbazine-5452
